Organism: Homo sapiens
Source: CM4AI KOLF21J CRISPRi Gene Perturbation Atlas, Harmonizome

Up-regulated genes (262):
SERPINB3, PTGDR, HS3ST6, TMED3, DERL1, MYEOV, GLYAT, KIAA1755, DRD4, CCDC187, KLF1, CDCA2, LDHC, PLCD4, HYLS1, PLA2G2C, COX8C, MILR1, MMP13, COL6A5, PLEK2, SIPA1, PRSS38, HEATR1, CLXN,
DCAF10, S100A3, HDC, RBMXL2, THSD1, MEP1A, CLNK, TMEM60, OTUD6A, LRRC63, CHRNA6, ELAVL4, NFAM1, B3GNT8, TACR3, CUX1, POM121L2, CDC25B, RS1, RASA4, GLT6D1, ZGLP1, ZBED6, SORT1, RNF222,
APOL6, GALT, CST9L, GSDMA, DR1, TEX48, FCER1G, MBOAT4, UBR1, AQP1, PIK3C2B, IFITM10, CDH10, SLCO2B1, FAM216B, TMEM132E, ERICH6B, MLN, OR52A5, RAB44, OR2B6, TMEM271, CTSF, PRH2, NT5C1B,
C20orf204, ITIH5, RCSD1, EPOR, TRPM5, SYNC, HHIPL1, IL1A, TNFSF8, TBX10, PSKH2, SSPN, CAMK2N1, CAPS, MEIOC, PDP2, ITGA8, RGS8, PIK3R6, ADGRG7, ABCC9, PCDHGB5, KCNRG, LY6K, VWA5B1,
C10orf105, FOXN4, CMTM5, DRC5, MIA, EBI3, TRPV6, EXTL1, KREMEN2, MCEMP1, DYDC1, UTS2, CMPK2, CLEC4D, ANKRD36, NINJ1, SPATA3, NPM2, ADGRG3, GJD2, ADCK1, GALNT15, OC90, CKLF, WFIKKN2,
HYAL4, DERA, HECW2, FBXW9, GPRC6A, CYP46A1, ZPBP, SPMAP1, ITGAD, DNASE1L2, UFSP1, FNDC11, C3orf22, MRPL47, HTR1B, GPR149, RNASEL, SAMD15, AMDHD1, HSPB6, MAPK8IP2, P2RY6, ANXA11, PLPBP, FRY,
CLDN22, NRL, ERVV-1, USP46, STEAP4, GJA3, SUGCT, CARD9, IL26, HRH4, ARG1, SLC5A1, GDA, NIPAL4, DHX15, ABCG5, RGS9BP, OLFM2, FBXL18, GATA4, GDE1, MDFIC2, IL21R, CEP295NL, ANGPTL8,
OR4D1, ENTPD2, P2RX1, SRC, ZNF540, BDH2, PDE6C, C3AR1, MEIS1, ANKRD40CL, LSM10, OAZ3, MCHR2, AVPR2, ODF4, SH3RF1, FITM1, OPRM1, CAMK2A, TEKT5, IER2, RBM15, SMS, LTF, TMEM236,
REN, DDX43, ARSA, TGDS, SPDYA, TPPP2, TMEM276-ZFTRAF1, ERLIN2, MUC5B, NF2, SULT6B1, RBBP8NL, ZNF219, PLCG2, OIT3, TAFA1, STAP1, ALG10B, DYNAP, NEDD8, PAX4, CSAG1, DCST1, LGALS2, IDI2,
USP26, DOK4, CPO, SLC6A20, CBLIF, CYP4A22, GLRB, CTSO, KASH5, LRRC4, MAGIX, TCF21, NFE2L3, KCNF1, CXCR2, GRAMD2A, SYCP1, CEACAM16, SPEGNB, TMIGD3, VCAM1, HIGD2A, GUCY2C, INPP4B, LOXHD1,
FAM153A, ADRA1B, SMIM35, SVEP1, TMEM86B, AJM1, DNAH10, SASH1, SLX4IP, GNRHR, MAL, PRSS21

Silenced gene: C20orf96
